Organism: Homo sapiens
Source: Enrichr library LINCS L1000 Chem Pert
Set type: genes differentially expressed after treatment with a drug or compound
Resource: https://clue.io/

Up-regulated or higher (63):
SULF1, FOSB, TAP1, PMAIP1, DKK1, FEN1, STK38L, ACKR1, HLA-DQA1, G0S2, H2BC12L, ATF3, DCK, CEBPA, REG1A, PLAGL1, ZBTB18, ALDH1A1, EZH2, HDAC9, GABARAPL1, RCAN1, MTCL1, CLU, RAD51AP1,
MTHFD1, DNAJC6, STC1, ENPP2, CAV2, GADD45A, HERC5, TES, ENO2, IDO1, COL1A1, PLK2, GREM1, CCN1, CSRP1, SDC2, CITED2, AMOTL2, TFAP2B, JUN, PNP, CAV1, H2BC12, RUNX1T1, CENPU,
ARL4C, HSPB8, GSTM3, CD38, FANCL, CSRP2, SAMD4A, NIBAN1, CCL19, TESC, CHIC2, WARS1, ID4

Down-regulated or lower (55):
- HOPX (HOP homeobox)
- TRPM4 (transient receptor potential cation channel subfamily M member 4)
- HMG20B (high mobility group 20B)
- CA12 (carbonic anhydrase 12)
- ERBB2 (erb-b2 receptor tyrosine kinase 2)
- MALL (mal, T cell differentiation protein like)
- IFNGR1 (interferon gamma receptor 1)
- GPSM2 (G protein signaling modulator 2)
- CCNB2 (cyclin B2)
- TNFRSF1A (TNF receptor superfamily member 1A)
- POSTN (periostin)
- CRK (CRK proto-oncogene, adaptor protein)
- FOLR1 (folate receptor alpha)
- RARRES1 (retinoic acid receptor responder 1)
- CRABP2 (cellular retinoic acid binding protein 2)
- PFN2 (profilin 2)
- VCAN (versican)
- GABRP (gamma-aminobutyric acid type A receptor subunit pi)
- GLIPR1 (GLI pathogenesis related 1)
- USP3 (ubiquitin specific peptidase 3)
- ARHGEF3 (Rho guanine nucleotide exchange factor 3)
- HMOX1 (heme oxygenase 1)
- SLC6A15 (solute carrier family 6 member 15)
- LAPTM5 (lysosomal protein transmembrane 5)
- C2CD2 (C2 calcium dependent domain containing 2)
- MVP (major vault protein)
- GOLM1 (golgi membrane protein 1)
- RBM47 (RNA binding motif protein 47)
- AURKA (aurora kinase A)
- CHL1 (cell adhesion molecule L1 like)
- AQP3 (aquaporin 3 (Gill blood group))
- CAB39 (calcium binding protein 39)
- INAVA (innate immunity activator)
- KIF14 (kinesin family member 14)
- ALOX5AP (arachidonate 5-lipoxygenase activating protein)
- ARL6IP5 (ARF like GTPase 6 interacting protein 5)
- CDC20 (cell division cycle 20)
- LTF (lactotransferrin)
- ADAM10 (ADAM metallopeptidase domain 10)
- PTPN13 (protein tyrosine phosphatase non-receptor type 13)
- ARL6IP1 (ARL6 interacting reticulophagy regulator 1)
- MAP4K4 (mitogen-activated protein kinase kinase kinase kinase 4)
- PSRC1 (proline and serine rich coiled-coil 1)
- PRKCD (protein kinase C delta)
- KIF20A (kinesin family member 20A)
- FN1 (fibronectin 1)
- FCGBP (Fc gamma binding protein)
- SGCB (sarcoglycan beta)
- LYPLA1 (lysophospholipase 1)
- CD14 (CD14 molecule)
- HMMR (hyaluronan mediated motility receptor)
- ZNF91 (zinc finger protein 91)
- BBOX1 (gamma-butyrobetaine hydroxylase 1)
- ST6GAL1 (ST6 beta-galactoside alpha-2,6-sialyltransferase 1)
- LPL (lipoprotein lipase)

Gene list: LJP005 BT20 24H-mitoxantrone-0.12
